Gene set: Sonidegib_SNU-1
Species: Homo sapiens
Database: Harmonizome dataset Tahoe Therapeutics Tahoe 100M Perturbation Atlas
Description: Sonidegib perturbation in SNU-1 cell line (Tahoe Therapeutics)
Set type: drug perturbation
Association: gene-drug perturbation associations by differential expression of gene following drug perturbation
Measurement: gene expression by RNA-seq

Increased expression (100):
PDE4B, RPL3, HDAC9, AHNAK, PKM, HSP90AB1, RBMS3, EEF2, FOXP1, CPED1, ADAM10, SSBP2, PDE4D, NFAT5, GNPDA1, RPS3, VCL, ZEB1, SOX6, LOC112694756, HSP90AA1, TPT1, H1-4, RHOA, IMMP2L,
SPATS2L, TGFBR3, ANKRD11, FLNB, RPL19, SRRM2, NFIA, HSPA8, SMYD3, CAMTA1, HNRNPA2B1, B3GALT1, TTC28, APP, TCF7L2, NAP1L1, PDGFC, RPL8, NPAS2, EZR, AHCYL2, SPTAN1, AMOTL2, NACA, EML4,
RPL4, PRELID2, HDLBP, ANKRD36, ANXA1, ASCC3, FHIT, GLI2, FHAD1, EEF1A1, TACC2, MLLT10, ZNF608, LPP, EEF1G, PTPRG, HNRNPA3, RPS18, RPL7A, SLC1A3, TPI1, BPTF, RPL32, APLP2, MKI67,
SAMD4A, PRPF40A, CORO1C, MACROD2, GLS2, PRRC2B, LDHB, ECT2, TRERF1, CRIM1, SPTBN1, LDHA, DYNC1H1, ZMYND8, TCF12, SFPQ, RPS4X, RPS12, RPL26, PPIA, CACNB4, GSE1, ENO1, TENT2, DNAJC5

Decreased expression (100):
SCD, RPL35A, GAPDH, TMSB10, S100A6, MINDY2, RTN4, TXNRD1, SERPINB1, CD55, MT2A, HSPA5, RPLP1, RPL34, RPS6, AKAP9, HMGA1, S100A4, RPS14, ZBTB20, MAP1LC3B, KPNB1, VIM, TAX1BP1, BMP10,
HLA-A, RBPJ, ERO1A, SEC61G, S100A11, TXNIP, CITED2, NDRG1, LMAN1, HMGB1, RPS28, ZNF217, IFITM3, CALM2, MAP3K2, PHLDA1, WBP11, SLC7A11, NCEH1, MIS18BP1, TMEM158, CBX3, ATF4, FTL, SHC1,
ATP1B3, ZDHHC20, RPL17-C18orf32, TMEM123, FN1, NKD1, FTH1, FUS, RPL9, TMEM41B, MORF4L1, TNFRSF11B, G3BP2, AKAP12, SREBF2, FGFR2, DUSP6, SESN2, RPS20, ARHGAP5, TDRD3, GGNBP2, ATP9B, S100A9, OLA1,
COX5B, CFDP1, ATN1, MNT, ERLEC1, SPRY2, SPIRE1, TRIM33, SMNDC1, SLC41A1, DIAPH2, ASNS, MT1X, UBE2R2, SPDYA, PTMA, MYADM, NPC1, HIBADH, ARID3A, RPS21, KDELR1, IER2, PRRC2C, GAPVD1
